# MAPK7

Organism: Homo sapiens
Source: Harmonizome dataset LINCS L1000 CMAP CRISPR Knockout Consensus Signatures
Set type: gene perturbation
Association: gene-gene associations by differential expression of gene A following perturbation of gene B
Measurement: gene expression by L1000 assay

mitogen-activated protein kinase 7. The protein encoded by this gene is a member of the MAP kinase family. MAP kinases act as an integration point for multiple biochemical signals, and are involved in a wide variety of cellular processes such as proliferation, differentiation, transcription regulation and development. This kinase is specifically activated by mitogen-activated protein kinase kinase 5 (MAP2K5/MEK5). It is involved in the downstream signaling processes of various receptor molecules including receptor type kinases, and G protein-coupled receptors. In response to extracelluar signals, this kinase translocates to cell nucleus, where it regulates gene expression by phosphorylating, and activating different transcription factors. Four alternatively spliced transcript variants of this gene encoding two distinct isoforms have been reported. [provided by RefSeq, Jul 2008] (NCBI Entrez Gene Database, 5598)

Increased expression (250):
TNFSF10 IFI27 IFI44L ISG15 IFIT1 MX1 DEFB1 DEPP1 IFI6 IFIT3 TUBB2A IFI44 DNAJA3 LAMP3 ATAD2 FN1 OAS2 NIBAN1 CD93 CLEC2B BST2 S100A7 AK4 KCTD12 LSM5
CAV1 RSAD2 S100A2 MYO1B RDX HACD3 AP1S2 PALMD HSPA1A ADH1B HNMT MGP OAS3 NRN1 OAS1 A2M KRT14 HSPA8 FABP4 RBMS1 CA2 IL1RN HSPD1 CNN3 AKAP12
BPHL REEP5 PLAAT4 GPC3 CXCL10 EFHD1 MAFB CARMIL1 ERGIC2 IFIH1 LRRFIP1 NVL SLC6A14 NID1 ASS1 TIMP3 CYB5A GIMAP4 SYNE3 ALB CMAHP HLA-B CD99 IGFBP5 ST6GAL1
BCAT1 RGCC SPRR1B S100A10 IFIT5 EFEMP1 GIMAP6 CAV2 KRT23 CYP4B1 MIA IFIT2 TRIM22 CP PSMA6 APOD CALML5 MYO1C MT1E EXOC5 HMBOX1 VAMP5 SNX10 KLK11 MAOB
SP110 LYST ERBB3 GPRC5A LY96 HSPA6 FGL2 SPTBN1 STAT1 DAZAP2 STC2 CX3CR1 COX7A1 ZNF395 SNHG32 FABP5 RAB38 NFIB KDM6A TYRP1 CXCR4 CTTN SAMD9 ARHGEF6 SERPINB8
ITIH5 ADI1 BID CSTA ATP6V1C1 RTP4 CNIH4 IFI16 ATF3 NUDT4 ST3GAL6 CHCHD2 NEK7 PHF11 SMC1A EMCN TMEM140 ARL5A PLAAT3 CITED2 FZD6 GSTO1 NCOA4 LST1 CST6
AQP3 XAF1 MAL HSP90AB1 SMYD2 OASL CRYAB RSL1D1 MPHOSPH8 APOB PTGER3 HERC6 ALDH1A3 DCTN4 PBX3 ABCA8 APOA1 C3 H2AZ2 LHFPL6 MCAM MXI1 RIGI SAMHD1 PMAIP1
APOL2 LTB KRT1 ARL4A CTDSPL SERPINB2 HSP90AA1 LCP1 MT1G TMBIM1 ACAT1 TIMM8B ZBTB16 ARHGDIB MT2A HAL LGALS3BP CD52 CDSN CYP1A1 AZGP1 TCTA CANX NCF2 GNA13
DSP ESD KLK10 TAX1BP1 GADD45B WARS1 APOC2 EMP1 ENAH LY6D DNAJB9 SERINC5 RLN1 CD55 NDUFS4 MTUS1 FIS1 XIC GHITM MX2 FGFR1 DPYD PSMB8 EMP2 CASP7
TFRC AFF1 SORBS1 FAM110B CAPN2 ATP6V1G1 PPP1R1A CFI CAPRIN1 CHN2 RPS6KA3 IGFBP2 RAB3GAP2 HLA-F IFITM1 HERC5 NSA2 USP18 APOA2 CTNNA1 UGP2 SRSF1 RRAD NDUFAB1 ASAP1

Decreased expression (249):
MAP7 TFF1 TMEM158 OLFM4 AGR2 MBOAT7 XYLT1 BASP1 QPCT GRIA2 TCN1 FBN2 MAP3K5 FGFR3 TNNT1 CXCL2 KRT19 TCIM S100P CXCL3 KRT7 TFF3 DNAJC12 MMP7 SSBP2
PROM1 PTPRD PCSK1 CHST2 HS2ST1 EFHD2 LCN2 LOXL1 NEBL TXLNA GJA1 TSPAN12 MARCKSL1 IKZF1 MMP9 SLC38A1 CDH17 NTS DLK1 PBX1 UBE2S PSD3 NNMT G6PD ID1
PRKD3 LXN PCP4 IGFBP4 UBE2M TESC ATP8A1 RGS13 P3H2 KCNJ16 SLC39A8 ISYNA1 TPSAB1 PDE4D GAS1 FKBP10 SIK1 FBXO11 LYN DACH1 NR2F1 NT5DC2 EPHB2 DGKZ HEPH
TSEN34 CXCL1 CHGB VOPP1 BSCL2 SPRY2 ALDH3A1 CXCL6 CLIP2 TBX3 KCNE4 CREB3L1 PDGFRA MID1 MAPKAPK2 DHRS2 MTA1 AKAP7 NUDT11 PFKM SPINT2 COMP ZBTB38 TIMM22 ABCB6
SERPINI1 REG1B SPINK4 PDGFD AMD1 AOC1 OLFM1 NID2 C3orf52 SERPINE2 CDC42EP3 PLA2G7 DEFA5 MTCL1 CXCL5 KDM5D RRBP1 REG1A ACADVL PKM VCAM1 TSPO SLCO1B3 ICA1 KRT8
PCCA LAMA5 BCOR PTP4A2 NOVA1 PLXNC1 STUB1 SPATA20 CHI3L1 PLPP3 ZNF329 LAMB1 BLNK GALC CLCA1 PAFAH1B3 SEL1L3 DDIT3 NRXN2 AP2M1 SCG5 HMGCS2 CDR2L MACROD1 LMNB2
PLA2G2A ADAMDEC1 WNT5A MMP12 BCAT2 FASN TRIM28 MLLT3 ROR2 TGFB1 CAPN6 ZDHHC11 IFT81 SLC44A4 KANK2 APMAP POLR2I EIF1AY MUC2 NPAS2 PNPLA6 ZNF586 ISOC2 ABCA2 NOTCH2
REG3A PTCH1 LSS SLC7A5 TPM2 CACNB2 CLU RARRES1 AKT1 STX1A DDAH1 CEACAM5 P2RX5 SLCO4A1 PDZD8 ATP2A3 FJX1 TLE4 CEACAM8 ANKRD27 MAGEA3 IFT27 NECTIN3 GPX2 PGGHG
COL16A1 ZBTB20 TULP4 PIM1 PPP1CA LYZ PNKP AHI1 DUSP2 BCL3 DNM1 CPS1 CRISP3 LGR4 PIP5K1B SLC75A1 TSPAN13 NSMF USH1C SHOX2 RABAC1 RAB11A RNF19B SAFB2 FAM30A
EFNB2 PHACTR2 ANGPT1 DNAJB14 TRH ENC1 COL7A1 KRAS SELENBP1 ATG2A PTGDS PDGFRL CD81 KRT20 HIRA GTPBP1 GOLIM4 TBC1D16 ATP13A2 LEFTY1 NPTX2 TRAF5 CDH11 CCDC92

Link: https://ncbi.nlm.nih.gov/gene/5598
